CPC001 HA1E 6H-digoxin-10.0
Homo sapiens, Enrichr library LINCS L1000 Chem Pert

Set type: genes differentially expressed after treatment with a drug or compound
Resource: https://clue.io/

Up-regulated or higher (121):
KCND3, CNTFR, NALF1, AP2S1, FAM149B1, CA4, FKBP1A, GAPDH, ARHGAP28, HNF4G, DHRS7, PNMA2, TNK2, ACSF2, ESR1, ATXN10, IPO5, UTP14A, EMC7, NABP1, EED, WASHC3, ATXN2L, ADCYAP1, P4HTM,
HNRNPH3, IL16, ADAMTS7, CYTH1, KIAA0319L, LAP3, KCTD5, GZMA, ZNF768, ARID5B, SYK, CARMIL1, KIF2C, PRCP, NFKBIE, NOTCH1, ECPAS, KIF5C, ABCA6, CENPS, FGF5, ATF1, KCNK1, RHOV, MTCL1,
C11orf71, ATG9A, HDAC6, ABCA5, DKK3, DDX28, CNPY2, ATP2B3, PIGV, CHMP1B, RAD51C, H4C4, BAG4, DPM2, UBQLN2, EIF4E, CYP3A7, ATP11A, IVNS1ABP, SH3BP5, FAM234B, VAMP2, CALU, AGO2, SMNDC1,
ADM, AMDHD2, CERS4, CETN2, LHCGR, CCL18, TBC1D1, PHKB, POLR1C, ATP5F1D, CCDC59, BAHCC1, ITGA1, TM4SF1, APOO, AQP1, ARSD, JPT2, CXCL13, ITCH, KLC2, CLDN7, ABCF2, LST1, ANP32A,
AKR1B1, C6orf62, NEMP1, AKR1C3, ARMC9, FOXF1, ATP1A1, BMP1, BCL6, FBXW10B, OR2B2, GTF2H2B, HOMER2, KIF1B, UBE2C, APOC4, HNRNPAB, ASGR2, CHRM3, ATP2B1, GPR107

Down-regulated or lower (95):
- ABCG1 (ATP binding cassette subfamily G member 1)
- ACAA1 (acetyl-CoA acyltransferase 1)
- ADD3 (adducin 3)
- ADH5 (alcohol dehydrogenase 5 (class III), chi polypeptide)
- AGXT (alanine--glyoxylate aminotransferase)
- AICDA (activation induced cytidine deaminase)
- APIP (APAF1 interacting protein)
- APRT (adenine phosphoribosyltransferase)
- ARHGAP35 (Rho GTPase activating protein 35)
- ASMT (acetylserotonin O-methyltransferase)
- ATAD2 (ATPase family AAA domain containing 2)
- ATF4 (activating transcription factor 4)
- B4GALT7 (beta-1,4-galactosyltransferase 7)
- B9D2 (B9 domain containing 2)
- BABAM2 (BRISC and BRCA1 A complex member 2)
- BAHD1 (bromo adjacent homology domain containing 1)
- BBS4 (Bardet-Biedl syndrome 4)
- BRD3OS (BRD3 opposite strand)
- BSPRY (B-box and SPRY domain containing)
- C1orf21 (chromosome 1 open reading frame 21)
- C3 (complement C3)
- CAT (catalase)
- CD7 (CD7 molecule)
- CENPC (centromere protein C)
- CHIC2 (cysteine rich hydrophobic domain 2)
- CLEC16A (C-type lectin domain containing 16A)
- CNPY2 (canopy FGF signaling regulator 2)
- COL18A1 (collagen type XVIII alpha 1 chain)
- CPNE6 (copine 6)
- CREBL2 (cAMP responsive element binding protein like 2)
- CSN3 (casein kappa)
- CYP2E1 (cytochrome P450 family 2 subfamily E member 1)
- CYREN (cell cycle regulator of NHEJ)
- DACH1 (dachshund family transcription factor 1)
- DAP (death associated protein)
- DDX27 (DEAD-box helicase 27)
- DDX3X (DEAD-box helicase 3 X-linked)
- DHRS2 (dehydrogenase/reductase 2)
- DICER1 (dicer 1, ribonuclease III)
- DNAH3 (dynein axonemal heavy chain 3)
- DOCK6 (dedicator of cytokinesis 6)
- EFNB2 (ephrin B2)
- EGFR (epidermal growth factor receptor)
- EML3 (EMAP like 3)
- ERBIN (erbb2 interacting protein)
- FAM163A (family with sequence similarity 163 member A)
- FANCL (FA complementation group L)
- FBXL6 (F-box and leucine rich repeat protein 6)
- FH (fumarate hydratase)
- FSHB (follicle stimulating hormone subunit beta)
- FUBP1 (far upstream element binding protein 1)
- FZD9 (frizzled class receptor 9)
- GABRP (gamma-aminobutyric acid type A receptor subunit pi)
- GBX2 (gastrulation brain homeobox 2)
- GFI1 (growth factor independent 1 transcriptional repressor)
- GGA2 (golgi associated, gamma adaptin ear containing, ARF binding protein 2)
- GJB3 (gap junction protein beta 3)
- GPRASP3 (G protein-coupled receptor associated sorting protein family member 3)
- GPX1 (glutathione peroxidase 1)
- H2BC8 (H2B clustered histone 8)
- HEG1 (heart development protein with EGF like domains 1)
- HFE (homeostatic iron regulator)
- HSPH1 (heat shock protein family H (Hsp110) member 1)
- HTR3A (5-hydroxytryptamine receptor 3A)
- IGF2R (insulin like growth factor 2 receptor)
- IGHM (immunoglobulin heavy constant mu)
- JMJD7 (jumonji domain containing 7)
- KIAA0509
- KXD1 (KxDL motif containing 1)
- LYRM1 (LYR motif containing 1)
- MAPKAPK2 (MAPK activated protein kinase 2)
- NOSIP (nitric oxide synthase interacting protein)
- NPHS2 (NPHS2 stomatin family member, podocin)
- NUP133 (nucleoporin 133)
- NUS1P3 (NUS1 pseudogene 3)
- PAK6 (p21 (RAC1) activated kinase 6)
- PFKL (phosphofructokinase, liver type)
- PKLR (pyruvate kinase L/R)
- PRIM2 (DNA primase subunit 2)
- PTK2B (protein tyrosine kinase 2 beta)
- RECK (reversion inducing cysteine rich protein with kazal motifs)
- RFC2 (replication factor C subunit 2)
- RNPS1 (RNA binding protein with serine rich domain 1)
- SCRN1 (secernin 1)
- TALDO1 (transaldolase 1)
- TANC2 (tetratricopeptide repeat, ankyrin repeat and coiled-coil containing 2)
- TMEM109 (transmembrane protein 109)
- TMEM258 (transmembrane protein 258)
- TP53BP1 (tumor protein p53 binding protein 1)
- YME1L1 (YME1 like 1 ATPase)
- ZNF500 (zinc finger protein 500)
- ZNF573 (zinc finger protein 573)
- ZNF586 (zinc finger protein 586)
- ZNF821 (zinc finger protein 821)
- ZNF83 (zinc finger protein 83)
